Organism: Homo sapiens
Source: Enrichr library L1000 Kinase and GPCR Perturbations
Set type: genes differentially expressed after knockdown, knockout, mutation or overexpression of the named gene
Resource: https://clue.io/

Up-regulated or higher (300):
PLA2G12A, TRMT11, SMG6, LUZP1, MBL1P, PRR14L, ANXA2P1, ITPKC, B4GALT6, ARHGAP26, PIK3CG, AFP, ERAP1, ABCB7, MCF2, SPINT3, LOC100505870, FBXW10B, DCAF17, B3GALT1, USP46, AAK1, LOC100507164, ZNF254, DRICH1,
ACKR5, WDR41, CD19, NFS1, E2F2, ACOXL, IFT22, KBTBD11, IL18RAP, KHDRBS3, KBTBD2, CHRM3, TMEM115, DKFZP434C153, MUC1, ATXN3, BAHD1, NELL1, ARHGEF12, DCTN2, DLGAP4, ADARB2, RUNX1, OAZ1, HOXD10,
ZNF480, SNU13, UBE2S, THAP7, TMEM186, FCGR1A, PIN1P1, PI4KB, FBXO3, PDHX, CARTPT, GMEB2, CLN8, WNT8B, TBL1Y, NUDCD3, GPR75, EVI5, LMTK2, SYK, ZNF3, TUB, RNF39, LOC57399, TAS2R9,
MRTFA, MTNAP1, XYLT1, PDLIM2, SMURF1, ZNF442, RNF126, CFAP68, XIAP, FLT3, TAF13, TCFL5, TMEM63A, MPIG6B, ZXDC, CRYBB2P1, CACNA1A, B4GALT1, UCP1, TBX1, LGI2, ZNF214, NCS1, PPIAL4A, JPT2,
PSORS1C1, RPS20, HSPA9, PCDHB12, IMPG1, ANKRD26, ZNF7, TAPT1, IKZF1, C1orf174, UBE2L3, FIP1L1, EPM2A, MILR1, PLEKHO2, FZR1, CSN1S1, CARS2, SAP30L, MAGEB3, ATG5, ADRA1A, PPP6R1, MYL9, SRD5A3,
PTPRO, TXK, PCSK6, ZNF221, OR3A1, TAF5L, FAM224A, ZNF407, PAX5, TEX28, TXNRD2, CUL9, HESX1, RORB, TLL2, RIMS2, AKAP5, ADD2, EVI2B, ZNF613, RASAL2, CBX8, NDUFA2, PRDM2, ZNF277,
MRAS, ZNF225, DLG3, APAF1, KIF5C, ZNF394, DNAL4, KIAA0930, GNRH1, CADM3, RPS6, FSCN2, NDST1, IGF2BP2, MED31, CTNS, PHLPP1, ZNF696, GPX5, PLXND1, PDIA5, RPS5, SP3P, LAPTM4A, DMC1,
KIFC3, LPAL2, GTPBP1, ACTA2, MATN1, ZNF345, ESS2, H2BC15, NABP1, KLHL22, NXPE4, ZCWPW1, TSHZ2, ZDHHC18, PARP8, PREX2, RREB1, TFE3, CSGALNACT2, SENP5, ZNF768, TAF4, ONECUT1, DESI1, SLC22A14,
GVINP1, DSTNP2, B9D2, KNL1, GBX1, SPIN2A, ARHGAP25, IL26, RASSF4, GID8, TXNRD1, P2RX3, TRAPPC14, OTULINL, GOSR2, RHBDL1, ADTRP, SCRN3, HES2, ITPR1, METTL8, PART1, BTBD7, KLRC4, GPR27,
TRAF3IP2, SNAPC4, SRRT, CNOT9, ABO, ACVR1B, CIRSR, AZGP1P1, POP7, TTBK2, ZNF79, TNN, GPLD1, TESPA1, KLF8, KRTAP9-9, GABRG3, MRPL12, ARHGEF5, PDE12, MVK, BBS9, MFSD12, YTHDF1, MTRF1,
NYX, HSPB1, AMBRA1, MKS1, MYO10, SYNGR3, PRPSAP2, HUS1, CHRNB1, BRD1, NDUFB4, ELP6, DPYSL4, LOC100506162, KDM4D, GRM8, RPS7, EFNA4, ZNF75D, PKD2L2, TLK2, HS3ST3B1, DCSTAMP, MRPL40, RRP12,
AMELX, PCDHB17P, ZNF614, CNTN5, AMPD3, NLGN4Y, SPACA1, TMEM177, CIITA, PPARA, EEA1, TAAR5, AP3D1, PYCR3, CACNA1C, IFT54, FAM204A, KATNA1, FBXL4, IGHV5-78, CCDC186, HOXD11, MANEA, DNAJC28, LRAT

Down-regulated or lower (300):
PLEKHS1, CACNG1, ASF1B, ROM1, ASMT, CHRNA6, KCNH1, ACE, RXRB, EDAR, ARF3, DEK, TCEAL4, GALK1, GPR31, CUTC, RAB3GAP2, ATXN7, TMEM238L, UBR7, SCFD1, PDIA6, CPS1-IT1, ABCA2, SAFB,
ATP1B1, LSM14A, NFKB2, IDUA, RXRG, NR6A1, SLC6A15, NUP93, HMG20A, ARID4B, ABCG5, TRIM46, BTN2A3P, PPP1R2C, PLA2G2D, APOF, WDR59, OR5I1, KAT8, DNAJC22, NPFFR1, SLC6A6, EHMT1, LBX1, LINC03124,
MID1, GBX2, BLMH, ZNF510, STRN3, P2RY10, WRN, APBB1, EIF2B1, S100A4, PYGO1, OXA1L, ETV1, RFX2, CNTN2, ZIM2, SDHB, ENTPD2, PTTG3P, AGFG2, KHK, PRNP, MKRN7P, VGLL3, DUS2,
RETREG2, PRAF2, GALR3, SNX27, SLC39A6, GLI1, DCAKD, NEUROG3, HNRNPU, CORO7, KCNA3, NKX6-1, HPRT1, TMEM50B, IL22, ELAC2, CFHR2, FXYD7, IGFALS, AMH, MTHFSD, EML3, TK2, WNT6, OSBPL10,
WDR11, PLA2G4A, GRM2, SUZ12, FBXO21, MTNR1B, TMEM14B, MTHFR, CLIP1, CSNK1G1, INPP5D, DKFZP434A062, PTCH1, PKMYT1, GGTLC2, COX8A, CUBN, TET3, TRPA1, GAB2, PMM2, LYZL6, BRSK2, OPRK1, FAT4,
ZMYM6, PSME3IP1, METTL2B, FAM111A, GMEB1, ZNF550, QSER1, ENOSF1, HLA-E, PRRC2A, RPS6KB1, TTC23, SLC9A5, BORCS8, SLC9A7, ZNF76, XCR1, REST, APPBP2, THRAP3, DDX51, CTRL, R3HCC1L, PHLPP2, CDC25C,
BTN1A1, FBXL18, CWF19L1, DCAF15, ZFTRAF1, GK2, MAG, SCGB1D2, CRYGC, SPCS1, PTPN12, XRCC1, RBBP8, HNRNPUL2, CRYGA, GFRA3, ACR, JADE3, FCF1, ABCB9, LOC100499177, BAP1, PARD3, MAT1A, GABRR2,
ISCU, ZNF280A, ANP32CP, UBR5, WASHC4, CPLX2, HEYL, HLA-DOA, PGK2, EGOT, RPLP0, WDR55, EDC3, PIK3C2G, SIRT5, ANAPC1, PDCD2, RPL30, CDK2AP2, KLK15, JRKL, HNRNPA3, HSPG2, ALX4, HTR5A,
HMGB3P1, ITSN2, DRG1, CFAP74, SLC2A11, LRRC20, GDF15, HOXD9, POMT1, THAP11, NT5DC3, TPTE, DHX57, TECPR2, PIK3C3, TIAL1, IGF2-AS, KCNJ9, NFE2L2, JAK3, CDC14A, HYDIN, TMEM212, GRK2, GUCY2F,
PLIN2, GAPDH, UBR2, RTL10, SLC38A4, ATP5MC3, DLL3, MCM3AP, H2AC4, DHX16, PLPPR3, TSPAN4, PRDM10, EHMT2, HTR1D, MNAT1, EIF4EBP2, H4C13, RBMS2, CDC25B, TP53TG5, IL36R, IL23A, GLRA1, CCDC57,
KCNC2, TBL3, PPIB, PLA2G15, OPRL1, PSG4, PPP2CB, CREBBP, NFRKB, FAM110D, CSNK2B, MBD1, TMEM151B, EEF1G, RND1, SHBG, TACR1, TOR1A, CCNJ, MOGAT2, CDCA8, ADIPOR1, PCDHA5, PIK3R3, R3HDM1,
ACOT9, KCNQ4, SETD1A, EWSR1, TNFRSF10D, ZNF292, JPH3, ST8SIA5, CUL3, LOC100507284, SURF1, GLUD2, PCDHA3, TYMS, PCF11, PPIEL, FANCC, IBA57, PNPLA2, ADM, HRH3, DOK2, TCP10L3, PPP2R5A, CDC23

Gene set: LGR5 knockdown 96h A549
